LJP009 MCF7 24H-dasatinib-3.33
Homo sapiens, Enrichr library LINCS L1000 Chem Pert

Set type: genes differentially expressed after treatment with a drug or compound
Resource: https://clue.io/

Up-regulated or higher (52):
ENPP2, PXDN, CP, EPHX1, QPCT, MAOB, RGCC, SERINC5, FGFR2, MXRA5, MLPH, MUC16, CD55, IRS2, BRCA1, SCNN1A, ALCAM, CD14, DARS1, PRAME, PSMF1, CEACAM6, SCGB2A1, KRT81, CES1,
IGFBP3, CRISPLD2, BCHE, ISLR, SH3BP5, SLC39A8, IFI27, XIST, VCAN, ITGB5, COL11A1, SFRP1, AQP1, S100P, MFAP5, IGFBP2, DDR1, LMO4, TWIST1, SESN1, NXN, TCF7L2, IER3, DEFB1, DAAM2,
WFDC2, FUCA1

Down-regulated or lower (33):
CSRP2, DUSP5, CRIM1, PCNA, FABP5, PHACTR2, ACTC1, CXCL14, KRT16, DES, ATP1A2, RTN2, IGKV4-1, KDM5D, PI3, CD36, C6orf62, HK2, ITM2A, ADM, CYTL1, IGKC, ACTA1, ACTG2, RPS4Y1,
COXFA4L2, CCND2, STOM, TM4SF1, PDLIM3, IGLL1, DDX3Y, NEFH
